antalarmin
Homo sapiens, Harmonizome dataset LINCS L1000 CMAP Chemical Perturbation Consensus Signatures

Set type: small molecule perturbation
Association: gene-small molecule associations by differential expression of gene following small molecule perturbation
Measurement: gene expression by L1000 assay

Increased expression (3):
NPEPL1, GRB7, RNF128
